Gene list: BRD-K70792160_Akt inhibitor X_HT29_24.0_h_24.0_um
Species: Homo sapiens
Database: Harmonizome dataset LINCS L1000 CMAP Signatures of Differentially Expressed Genes for Small Molecules
Set type: small molecule perturbation
Association: gene-small molecule associations by differential expression of gene following small molecule perturbation
Measurement: gene expression by L1000 assay

Increased expression (95):
CEACAM5, S100A14, LCN2, BCL6, AARS1, NPIPB3, GLRX, NPC2, CLDN3, ASS1, YPEL5, TRIM2, AKR1C1, ASNS, PRSS8, NFKBIA, ANKRD10, AGR2, DNAJB9, HBP1, SYBU, RABAC1, SCNN1A, TTC39A, BTG1,
SPON2, JUN, SQSTM1, MUC4, CARS1, TRIB3, ZKSCAN1, DHRS3, NUPR1, CHI3L1, AKR1C3, VEGFA, SLC7A11, OSBPL10, SFRP4, PCK2, IRS2, RRAGC, GOLGA4, CAPG, RAP1GAP, SELENBP1, ZNF277, SOD2, RGCC,
SCD, BASP1, BNIP3L, FOXN3, COLEC12, TNFSF10, IDH1, MLPH, APOD, RARRES1, 1060P11.3, HERPUD1, TUBA1A, CDK19, CRYBG1, EXPH5, CDK14, IGF2R, INSIG1, MKNK1, CKAP4, BPIFA1, RASGRP1, MVP, ALDOC,
PHGDH, SARS1, DDIT3, ACKR3, SEL1L3, GSDMB, SOX4, CCNG2, WIPI1, RRBP1, LGALS3, TSC22D3, FBN2, FOXO4, P2RX4, HMGCS1, KLHL24, DDIT4, AKR1C2, CRABP2

Decreased expression (119):
BOP1, TFAM, RRP1B, CYCS, PRIM1, RRM1, NUP93, SHQ1, CSE1L, NUTF2, DONSON, STOM, C1QBP, TMEM47, HPRT1, RFC3, PNO1, NCBP1, HIGD1A, PIGK, SPDL1, SMC1A, USP1, NUP85, CCNA2,
SACS, CTNNAL1, DLC1, JPT1, CYTL1, ZWINT, MSH6, PLK1, RRS1, MYBPC1, SNRNP25, MRPL3, PPIF, MTREX, SMC2, PMS1, PARP1, PRPS1, SYNCRIP, SNRPG, DTL, PPAT, GTPBP4, UMPS, MELK,
TOMM34, VRK1, GINS2, POLE2, AASDHPPT, BAG2, CDC25A, SLIRP, MRPL20, HAT1, MCM10, NUP98, SRSF7, EXOSC2, SNRPD1, NME1, AMD1, RUVBL1, RDX, MCM5, LSM6, G3BP1, COCH, PTMA, ENOSF1,
RRM2, IL13RA2, TFRC, PAICS, POLR3K, TMPO, ABCE1, LSM3, RBM12, POLE3, TRIP13, FABP5, PCNA, CDCA4, SLC5A6, ARHGDIA, NOP16, EEF1E1, MCM4, CACYBP, MCM6, ATIC, AURKA, SRSF1, NOLC1,
EIF4E, SNRPF, TYMS, EMG1, HSPA14, DDX10, FEN1, COX11, MYCBP, PRKACB, SRSF2, SRM, CTPS1, STAT1, NOP56, NUP210, DNAJA1, RGS2, ODC1
